Organism: Homo sapiens
Source: Enrichr library LINCS L1000 Chem Pert Consensus Sigs
Set type: genes differentially expressed after treatment with a drug or compound
Resource: https://maayanlab.cloud/sigcom-lincs/#/Download

Up-regulated or higher (248):
ABLIM1, ACACA, ACOX2, ADA, ADGRE5, ADGRG2, ADGRG6, AKR1A1, AKR1B10, ALDH1A1, ALDH2, ALDH3A1, ANP32A, ANXA1, AP5M1, APOBEC3B, AQP3, ARHGAP45, ARMCX6, ASPM, ATP6V0E2, AURKB, AXL, BASP1, BEX3,
BLNK, C1RL, C1S, CA12, CD40, CD44, CD79A, CD81, CDC20, CDC25B, CENPF, CFD, CHD4, CIT, CKB, CLCA2, CLIC4, CNTN1, COL4A5, COL4A6, COL9A2, COL9A3, CORO1A, CSRP1, CTSH,
CTSZ, CX3CR1, CYFIP2, CYP1B1, DGLUCY, DLD, DLGAP5, DNAJC12, DNPH1, DROSHA, DSTN, EFHD1, EFNA1, EIF5B, EPHB3, ERBB2, ERVMER34-1, EVL, FABP6, FBLN5, FBN2, FCGBP, FGFR1, FIS1, FMOD,
FN1, FNBP1, FOLR1, FOXO1, FSTL1, FXYD5, FZD2, GABRP, GAL, GALNT2, GLIPR1, GPRC5B, GSDME, GSTP1, GTPBP8, HDAC1, HDDC2, HEPH, HGSNAT, HMGN3, HOXB7, HOXC6, ID1, ID3, IFITM1,
IGFBP2, IGFBP6, IGSF1, IGSF3, INAVA, INPP5A, ISG20, ISLR, ITM2C, JCHAIN, KANK2, KBTBD11, KCNMB1, KIF14, KRT14, KRT17, KRT6A, KRT6B, KRT81, LAMA5, LAMB1, LCK, LDHB, LGALS1, LMOD1,
LPP, LSP1, LTA4H, LTB, LTBP4, LUC7L3, LY6E, MAGED1, MAGEF1, MAOB, MAP2K6, MAP7, MATN2, MELK, MFAP2, MKI67, MLF1, MME, MSN, MSX1, MTA1, MXRA7, MYB, MZB1, NAP1L1,
NCOR2, NDRG1, NES, NLGN4X, NME7, NT5DC2, NUCKS1, NYNRIN, OFD1, OLFML2A, PALLD, PAM, PBX1, PBXIP1, PCLAF, PCP4, PCSK1, PDCD4, PDE10A, PDE9A, PGAM1, PLCE1, PLEKHA5, PMEPA1, PMM2,
PON2, PON3, POU2AF1, PRKACB, PRKCA, PRSS21, PTHLH, PTN, PUF60, PWP1, QPRT, RAB13, RAB25, RAB29, RBBP7, RBKS, REEP1, RFC2, RFX5, RGCC, RPS6KA1, RUNX3, S100A7, SCD, SCG5,
SCPEP1, SEL1L3, SELENBP1, SELENOP, SERPINB5, SERPINB9, SERPING1, SH2D2A, SHTN1, SINHCAF, SKP2, SLC2A5, SLC35F2, SLC7A7, SMC1A, SMCO4, SMYD3, SPON1, SPRED2, SQLE, ST6GALNAC2, STK26, SULT1C2, SYNM, TBCD,
TBL1X, TCEAL9, TCF7L1, TGFBI, TM4SF20, TMC6, TMEM14A, TMEM255A, TNFAIP8, TP53I3, TPD52, TPD52L1, TRIM14, TRIP13, TXN, UBQLN2, UGT2B17, UGT8, VCP, WFDC2, YWHAQ, ZBED2, ZNF22

Down-regulated or lower (243):
ACADL, ACAT2, ACLY, ACP5, ACSL1, ADAMTS5, ADGRL2, ADGRL4, AFG2B, AHR, AKR1C2, AKT3, ANPEP, AQP9, ARG1, ARL6IP1, ATP6V1E1, ATP8B1, AZGP1, B3GNT2, BAG6, BCL2A1, BCL6, BHMT, BIRC3,
C5AR1, CA4, CAPN3, CCL20, CCNB1, CCNL2, CD36, CD93, CDH2, CEACAM6, CEACAM8, CHIT1, CHL1, CHN2, CHST2, CITED2, CLDN8, CLEC4A, CLEC7A, CLINT1, COG7, COL15A1, COX7A1, CPD, CPM,
CRISP3, CRK, CSF2RB, CSGALNACT2, CSNK2B, DDIT3, DDX21, DDX56, DEFA4, DFFB, DNAJA3, DNAJB1, DOK5, DPP4, DPP8, DSP, EDN1, EFNB2, EIF1AY, EIF3G, EIF5A, ELOVL2, ENC1, ENG, ENPP4,
EPAS1, EPHA3, EREG, FCN1, FGR, FKBP5, FLG, FPR1, FRY, FZD4, G0S2, GDF15, GHR, GK, GLRX2, GNG11, GOLT1B, GOT1, GREB1, GREM1, GUCY1B1, HAL, HLF, HOMER1, ICAM2,
IER5, IFIT1, IFNGR1, IFRD1, IFRD2, IKZF1, IL1R1, IL6ST, IL7R, IMP4, IRAK3, IRF7, ITGB3, KCNJ2, KLF4, KRT23, LGALS3, LMO2, LXN, LYZ, MAFB, MANSC1, MAP1LC3B, MAP2K1, MAP4K3,
MFSD1, MICAL2, MMP8, MNDA, MT1M, MTHFD2, MYBPC1, NAMPT, NCK1, NEU1, NFKBIB, NMRK1, NRP1, OASL, OLR1, OSBPL1A, PDE4DIP, PDLIM5, PDPK1, PFKL, PHACTR4, PHC2, PIK3CB, PLBD1, PLIN2,
PLK2, PLOD2, PLPPR4, POSTN, PPM1D, PPM1H, PRR16, PSMC4, PSMD8, PTS, PTX3, QKI, RELB, RGS4, RPS6KA2, RRAGD, RSAD2, S100A12, S100A9, SAR1B, SATB2, SCGB2A2, SCML1, SGK1, SH3GLB1,
SHC1, SKAP2, SLA, SLC17A7, SLC30A1, SLC30A5, SLC34A2, SLC38A2, SLC47A1, SMPDL3A, SMYD2, SPATS2L, SPRY2, SRM, SRPRA, STAM, STC1, STC2, STEAP1, STUB1, STX1A, SV2B, SYNJ1, TACSTD2, TBC1D4,
TBC1D9B, TEK, TF, TFPI, TFRC, THBD, THBS1, TKTL1, TMEM259, TNFAIP6, TNFRSF11B, TRAPPC8, TREM1, TRHDE, TRIB2, TRIM24, TRIM36, TRPV2, TSPAN4, TYRP1, UBE2G2, WIPI1, WNT5A, XAF1, XBP1,
XYLT1, YRDC, ZBTB16, ZBTB18, ZCCHC14, ZEB2, ZNF134, ZNF211, ZNF217, ZNF304, ZNF329, ZNF331, ZNF419, ZNF468, ZNF512B, ZNF573, ZNF586, ZNF91

Set: BG-1021
